Organism: Homo sapiens
Source: Enrichr library LINCS L1000 Chem Pert Consensus Sigs
Set type: genes differentially expressed after treatment with a drug or compound
Resource: https://maayanlab.cloud/sigcom-lincs/#/Download

Up-regulated or higher (247):
SPINK1 GNAS COL16A1 AHNAK2 NPY PCNA PNMA2 IDH1 BHLHE40 MSMO1 SPG21 VCAN CLEC2B CDKN1A SPRY2 SQSTM1 SQLE CDC25B DDB2 IL13RA2 MXRA5 REEP1 OAS1 ECM1 EMP3
ATP6V1D ANKRD10 TSPAN4 CSTB HMGCS1 LDLR PTGIS MEIS1 EBP PKIA GREM1 LSS VDR YBX3 MMP7 DES CD9 CILP TRIB3 MYB FAP GSDME GNPDA1 FDPS ZDHHC11
CRY1 CFB ZFP36L2 FADS2 CHRDL1 TPSB2 GADD45A ANXA4 BIN1 SCD SRD5A1 PSMB8 PIM1 SLCO4A1 GPNMB MYL6B ACAT2 SOX9 CTSK GEM PLAU HLA-B PNP MMP11 CH25H
TNFAIP2 RDH11 PHLDA3 PRSS3 LEF1 ZNF266 PYCARD FAM50A TNFRSF10B IFI16 DHCR24 RECQL LPIN1 INSIG1 TSPAN8 OAS3 FDFT1 AEBP1 SCG2 REG1A CCNE2 SC5D LRIG1 SLC20A1 PLCB3
HSD17B14 COL15A1 TMEM158 PANX1 EMP1 ZFP36L1 FOSL1 STUB1 FADS1 WSB2 PTGS2 CDK4 CHGB DHCR7 MYBPC1 PLSCR3 TGFBR3 PCP4 TPSAB1 DEGS1 SLC61A1 ERG28 LRRC15 FEN1 PLAT
MMP1 HLA-F RRAGC CXCL11 PDGFRL DBI NSDHL HPGD TNFRSF1A RUNX1 MCM6 ORAI3 FBLN1 MCUB TRIM22 COMP DYRK3 CNIH3 PDLIM4 FABP4 CCP110 MICA ARL4C MAB21L2 REG1B
NPC2 NBL1 DUSP6 CEACAM5 AMIGO2 IDI1 HDAC9 LGR5 SPRY1 BTG2 RRAGD HMGA2 NPC1 MFAP4 STX3 MXRA7 KRT8 RPS27L ADAMTS1 IGFBP6 AMDHD2 GDF15 C1R NTM COL14A1
QPCT LIF ALDH1A3 SFRP4 IFI30 CXADR ATF3 MX1 DUSP3 CCL2 PPL MGAT4B BHLHE41 MAF VGLL4 TAP1 FHL1 PFKM SLC2A6 NMI ASPN IRAK1 VAT1 GCHFR PHYH
UAP1L1 CCL13 DRAM1 KANK2 G0S2 SFXN3 TM7SF2 SERPINE2 DTL PLEKHF1 FZD7 CCND1 FAM111A SREBF2 TXLNA TMEM97 ADO SRPX ZCCHC24 SLURP1 INHBA SCG5 COL10A1 SESN1 DUSP5
LIPG GCH1 PLN TIGAR SEMA3C THBS2 MGAT2 HMGCR DUSP4 DCN TYMS PANK3 GAS1 PSMB9 INPP1 CCNG1 DPT ENO2 PLA2G15 ST6GALNAC2 DCK CYP51A1

Down-regulated or lower (242):
A2M, ABCG1, ACOT13, ADIRF, AGT, AKAP9, AKR1B10, AKR1C1, AKR1C2, AKR1C3, ALB, ALDH6A1, ALDH8A1, ALDOA, ALPL, ANO10, AOC1, ARID1A, ARL6IP1, ASPM, ATF6, ATG5, AURKA, AUTS2, BAG3,
BBOX1, BEX1, BHMT2, BUB1, C1QA, C1QB, CA2, CALR, CAP2, CCNA2, CCNB1, CDC20, CDK14, CENPE, CENPF, CEP63, CHMP2A, CITED2, CLDN10, CLDN8, CLU, CNOT7, COL2A1, COL4A2, CP,
CPB2, CPE, CRYAB, CTH, DAAM1, DDX10, DDX21, DEFB1, DENND1B, DEPDC1, DHRS3, DLGAP5, DLK1, DNAJB1, DNAJB4, DST, EBAG9, EFHD1, EHHADH, EIF3H, ELANE, ELL2, ENPP2, EPB41L2, EPHX1,
ERP44, FAM107A, FAM171A1, FCGBP, FGF13, FGG, FOLR1, FOXL2, FTO, FXR1, FYN, GABPB1, GCLM, GLDC, GLIPR1, GLUL, GPHN, GRB14, GRB2, GRIA2, HCLS1, HERPUD1, HEY1, HGD, HMMR,
HSD11B2, HSP90AA1, HSP90AB1, HSP90B1, HSPA1A, HSPA2, HSPA5, HSPA8, HSPD1, HSPE1, HYAL1, HYOU1, ID1, IGF1R, IGFBP1, IMPA2, IRX5, ITGA6, ITIH2, ITM2C, JMJD6, KIF14, KIF20A, KIF23, KLF9,
KPNA2, LDB2, LEFTY1, LPL, LYZ, MAOB, MARCKS, MMP9, MNAT1, MOCS2, MPC1, MRPL18, MRPS28, MS4A3, MSRA, MT1E, MT1F, MT1G, MT1M, MTIF2, MUC4, MYBL1, NDUFB5, NDUFS4, NEBL,
NEDD9, NES, NHERF1, NLRP2, NMT2, NPTX2, NR2F2, NRCAM, NTRK2, NUDT21, OBSL1, OLFM1, ORM1, OXTR, P3H2, PBK, PDE8A, PDIA4, PDZK1, PEG3, PER2, PFN2, PHACTR2, PHLPP1, PJA2,
PLCB1, PLEK, PLK1, PLOD2, PLP1, PMP2, PRKACB, PSRC1, PTPRZ1, PTX3, QKI, RBL2, RBM3, RBMX, RBP1, RDX, RGCC, RHOBTB3, RIDA, RMND1, RNASET2, RREB1, RSL1D1, SAMSN1, SCRG1,
SDC2, SEC62, SELENOP, SERPINA1, SERPINA3, SERPINA5, SERPINA6, SFPQ, SHTN1, SIRT5, SLC15A2, SLC17A3, SLC2A1, SLC4A4, SLC7A11, SPARCL1, SRGN, SSR3, STC2, SUSD4, TALDO1, TCP1, TF, THBS1, TMEM176B,
TMEM47, TMSB15A, TMT1A, TNFRSF11B, TOMM20, TPM4, TSPAN13, TSPAN7, TTK, UBE2C, UGP2, UGT2B28, VWF, WDFY3, YWHAE, ZBTB10, ZIC1

Gene list: Serdemetan
